Gene list: Arg Linezolid Th17 Cells GSE159401 1
Species: Mus musculus
Database: Enrichr library RNAseq Automatic GEO Signatures Mouse
Study: GSE159401
Set type: genes differentially expressed between conditions of a GEO RNA-seq study

Up-regulated or higher (250):
Ssna1, mt-Nd4l, Agpat3, Cct5, Rnf185, Ptpn18, Asf1a, Ddit3, Nmt1, Nsa2, Reep5, Rsf1, Ndufa2, Rps7, Dynll2, Snx12, Ezr, Cox8a, Limd2, Rps26, Npm3, Tardbp, Ak6, Cct4, Nucb1,
Dnajb4, Rps6, Scaper, Rnf166, Apex2, Rbbp4, Gm10175, Snrpf, Mrpl18, Mid1ip1, Eloa, Lsm3, Actr1a, Rps3a1, Tmed4, Rpl35rt, CAAA01147332.1, Rps8, mt-Cytb, Hnrnpf, Lsm5, mt-Co3, Nfe2l1, Tial1, Eif3e,
Smpd4, Brd4, Eef1a1, Setd2, Tbca, Tma7, 4930453N24Rik, Herpud1, Sec22c, Zfp207, Rpl31, Clic4, Ggnbp2, Cnih4, Anapc16, Rps9, Eif4a2, Adipor2, Naca, Rbm33, Cct2, Rplp1, Saraf, Rps12-ps3, Prdx6,
Atp6-ps, Cul3, Rps3, Oxa1l, Ncoa4, Atp5f1a, B4galt1, Rps11, Dnajb6, Brk1, Wdr45b, Phc1, Ccdc117, Rpl8, Rpsa, Wbp11, Dcaf7, Eif3k, Kpnb1, Mllt3, Rps18, Rack1, Rpl13a, Smc3, Rps25,
Smim7, mt-Nd1, Spata24, Rpl19, Upf3b, Sf3b1, Hsbp1, Pim3, Chp1, Csde1, Rps20, Mast2, Eef1b2, Myl6, Gatad2b, Rpl31-ps8, Eif3h, Rps6-ps4, Rpa1, Rsrp1, Szrd1, Aldh2, Cd4, Lig1, Rpl17,
Alyref, Slc25a38, Rab5a, Copa, Rpl4, Cdk2ap1, Tbc1d31, Ftl1, Cox14, Rfc4, Per1, Ccdc107, Gatad1, Septin6, Npc1, Rpl35, Rps17, Mthfd2, Rpl14, Sord, Pkn2, Clta, Lsm4, Slc25a25, Impdh2,
Cdc5l, Cdc26, Dnaaf4, Chd3, Myl12a, Tmed10, Rbm25, Arpc5l, Ube2g2, Rpl10a-ps1, Tmx2, Rpl9, Rps24, Rps29, Rgs2, Nup62, Ubqln1, Dele1, Rps14, Gm15500, Selenoh, Hspe1, Rpl7, Patz1, Oxct1,
Sars1, Gm10163, Sdhd, Actr3, Phf13, Rpl41, Mff, Wbp1, Tsc22d3, Kat7, Rps10, Fundc2, Atp5mg, Rngtt, Pbx2, Bicd2, mt-Nd2, Luc7l2, Rpl18, Cd2bp2, Aldh3a2, Tmem134, Dusp4, Gm10275, Rps15a,
Stt3a, Cwc15, Rpl21, Nrm, Letmd1, Gnb1, mt-Nd4, Nr4a2, Klf4, Rps4x, Icmt, Derl1, Rps7-ps3, Nol7, Rpl35a, Eef1g, Creg1, R3hdm2, Rpl34, Nap1l1, Trappc9, Hscb, Snrpd2, Rpl11, Ndufa13,
Sec11c, Cs, Zfp592, Socs7, mt-Co2, Cdk12, Snrpb2, Gyg1, Rpl26, Rpl15, Rpl3, Rpl28-ps1, Rnf10, Nacc1, Ift52, Ralbp1, Rpl32, Snrpe, Aars1, Rpl37rt, Ncor1, Rps23-ps1, Rps27a, Tk1, Gm4332

Down-regulated or lower (250):
Tgm2, Plcxd1, Pomt2, Snx20, Zhx1, Tut1, Slc16a3, Acvrl1, Hook1, Pstpip1, Myd88, Dpp3, Rbm45, Mapkbp1, Elovl6, Pgam1, Elp2, Vsir, Paqr8, Epor, Bsg, Cmas, Kri1, Brat1, Eno1,
Tpi1, Clybl, Slc27a4, Socs1, Ptpn3, Acap1, Rmc1, Ipo13, Myo10, Selenbp1, Nos2, Rela, Tnfrsf9, Rgcc, Cul1, Fndc3a, Twnk, Basp1, Tspyl3, Sec16a, Aimp2, Ccr4, Atg2b, Mrtfb, Egln1,
Pdk1, Sptlc1, Plec, Pik3ap1, Egln3, Parp9, Tnfaip8l2, Morc2a, Ppp1r3b, Stx11, Agl, Exosc8, Ankrd17, Sash3, Pkm, Entpd4, Dhx33, Fam114a2, Appl1, Spr, Taok2, Arrb1, Plod2, Ripk1, Clcn3,
Prelid2, Ppp1r10, Zc3h12d, Anxa2, Gmppb, Keap1, Ndrg2, Ppp6r1, Gbe1, Adam19, Edrf1, Spred2, Zfp638, Hpse, Rtn4, Itpripl1, Trp53rka, Il12rb2, Srsf2, Pfkp, Etv6, Bms1, Osbp, Appl2, Fam120b,
Cul4a, Gpr146, Wwp2, Dtx3l, Fermt3, Gpc3, Acp5, Slc30a9, Aebp2, Dgat1, Ttc39b, Abhd18, C9orf72, Maml2, Bnip3l, Bnip3, Il21r, Myh7b, Map2k1, Kat6b, Pfkl, Gm20716, Dync1li1, Snapc1, Macroh2a1,
Gcnt1, Ankrd46, Lzts1, Arhgef10, Pygl, Dntt, Il4ra, Phaf1, Tor4a, Ints7, Slc39a14, Gbp2, Thada, Ankrd37, Lif, Itgal, Psme4, Entpd4b, Ust, Nf2, Usp7, Gpr171, Hps1, Matk, Dnajc8,
Ecd, Xbp1, Fzd7, Itga5, Itga7, Zfp12, Gipr, Cdk16, Vma22, Cog8, Cyth4, Tnfrsf8, Zcchc24, Epm2a, Ddx5, Dnajc16, Rnmt, Xpnpep1, Gsr, Raph1, Gzf1, Lrrc32, Iba57, Slc2a1, Endog,
Mthfr, Narf, Eif5a, Irf8, Sec24d, Elk3, Hk2, Ldha, Pgm2, Gpat4, Hps6, Irf4, Ak4, Pank2, Aldoc, Dbnl, Chst12, Gpr65, Espn, Rps6ka4, Slc2a3, Gck, Xrn1, Rbm5, Gtf2b,
Tbc1d14, Mgarp, Ero1a, Slc6a6, H2-Ab1, Slc39a1, Slk, Trip11, Fam91a1, Galk1, Adcy3, Xpot, Mfap3, Ppp4r1, Fam162a, P4ha2, 2310022B05Rik, Tubb6, Tut7, Lpcat3, Eid1, Nr1h2, Hilpda, Naa12, Pip4p1,
Slc4a11, Fosl2, Snx4, Atp2c1, Junb, Ctdspl, Nfyb, Fbxo31, Rhoq, Hook2, Bicdl1, Raver1, Pafah1b3, Nfkbie, Bhlhe40, Zfp507, Stat1, Tiam1, Serpinf1, Actb, Myo9b, Afg3l2, Rhobtb1, Mif, Pik3cg
